Gene list: Down-regulated Genes In The Heart Of Dox Treated FRDAkd Mice After 8 Wk Rescue Vs Not Rescued Mice GSE98790
Species: Mus musculus
Database: Enrichr library HDSigDB Mouse 2021
Study: GSE98790
Set type: gene signatures collected for Huntington's disease research
Resource: https://www.hdinhd.org/

Genes (25):
- Arl6ip1 (ADP-ribosylation factor-like 6 interacting protein 1)
- Arrdc4 (arrestin domain containing 4)
- Asns (asparagine synthetase)
- Atp6ap2 (ATPase, H+ transporting, lysosomal accessory protein 2)
- C2 (complement C2)
- Chac1 (ChaC, cation transport regulator 1)
- Clec4d (C-type lectin domain family 4, member d)
- Clu (clusterin)
- Gpc3 (glypican 3)
- Icam1 (intercellular adhesion molecule 1)
- Lgals3 (lectin, galactose binding, soluble 3)
- Lrrc75a (leucine rich repeat containing 75A)
- Mthfd2 (methylenetetrahydrofolate dehydrogenase (NAD+ dependent), methenyltetrahydrofolate cyclohydrolase)
- Pacrg (PARK2 co-regulated)
- Scara3 (scavenger receptor class A, member 3)
- Slc4a1 (solute carrier family 4 (anion exchanger), member 1)
- Slc7a3 (solute carrier family 7 (cationic amino acid transporter, y+ system), member 3)
- Slc7a5 (solute carrier family 7 (cationic amino acid transporter, y+ system), member 5)
- Slpi (secretory leukocyte peptidase inhibitor)
- Snx10 (sorting nexin 10)
- Tmem43 (transmembrane protein 43)
- Trib3 (tribbles pseudokinase 3)
- Upk1b (uroplakin 1B)
- Vsig4 (V-set and immunoglobulin domain containing 4)
- Wt1 (WT1 transcription factor)
